# Non-Structural Ns1 Operates Suppress GSE156152 2

Organism: Homo sapiens
Source: Enrichr library RNAseq Automatic GEO Signatures Human
Set type: genes differentially expressed between conditions of a GEO RNA-seq study

Up-regulated or higher (250):
AC107982.4, ACTA1, ADAM32, ADAMTS6, ADAMTSL4, ADIPOR1, ADPRHL1, AGBL2, ANKAR, ANKRD26P1, ANKRD30BL, APC2, APOL6, ARPC3, ARRDC3, ATP5F1E, ATP5MF, ATP5MK, ATP5PD, AVIL, B3GALT4, B4GALNT2, BBIP1, BBLN, BCCIP,
BEX3, BICRAL, BTF3, CCDC162P, CCDC30, CCDC62, CCNI, CD68, CFAP251, CFAP70, CHD5, CIMIP2A, CMYA5, COL11A2, COL12A1, COL7A1, COX4I1, COX6A1, COX6B1, COX7C, CPT1C, CSNK2B, CTC1, CTD-3138B18.4, DDR2,
DHX58, DIPK1A, DNAH10, DNAH14, DRC9, EEF1B2, EEF1D, EIF3F, EIF3K, EIF3L, EIF4G2, ELF3, ELOB, ERN2, FBXO41, FCGR2A, FER1L4, FERMT3, FGF23, FKBP1A, FTL, FXYD4, GAPDH, GCNA, GNAS,
GPX1, GPX4, GUK1, H3-3A, HAMP, HLA-DOA, HLA-DQA1, HNRNPA1P54, HSD3B7, IL12RB2, ITGA10, ITGA11, KCNB1, KIAA2012, KIF17, KLB, KLHL3, KLRD1, KYNU, LAT2, LCT, LDHC, LMLN, LRP1B, LRTM3,
MAPK8IP3, MDK, MDM4, MIA2, MSH4, MT-CO1, MT-CO2, MT-CO3, MT-CYB, MT-ND4, MT-ND4L, MT-ND5, MTO1, MVP, MYH3, MYLK3, MYO15A, MYO1G, NACA, NDUFA12, NEB, NEGR1, NIBAN3, NME2, NOTCH3,
NUP210L, OAZ1, OVOS2P, PHB2, PHKG1, PITPNM2, PLCG2, PLEKHG2, PLLP, POLG2, PRRT2, PSME1, PTCH2, PYGM, RAB26, RACK1, RBMS2, RIMBP3C, RP11-849F2.7, RP3-499B10.3, RPL10, RPL10A, RPL11, RPL12, RPL13,
RPL13A, RPL14, RPL15, RPL17, RPL17-C18orf32, RPL18, RPL18A, RPL19, RPL21, RPL22, RPL23A, RPL23AP42, RPL26, RPL27, RPL27A, RPL29, RPL30, RPL32, RPL35, RPL35A, RPL36A, RPL37, RPL37A, RPL38, RPL39,
RPL3L, RPL4, RPL5, RPL6, RPL7, RPL7A, RPLP0, RPLP2, RPS10, RPS11, RPS12, RPS13, RPS15, RPS15A, RPS17, RPS18, RPS19, RPS2, RPS20, RPS21, RPS23, RPS24, RPS25, RPS27, RPS27A,
RPS28, RPS3, RPS4X, RPS5, RPS6, RPS8, RPSA, SACK1A, SACK1E, SAG, SCML1, SELENOH, SKP1, SMG1P5, SMG1P7, SPCS1, SPTBN5, SRP14, STAB1, STPG4, SUMO2, SURF1, SUZ12P1, TDRD12, TFPI,
TMEM107, TMEM45A, TMSB10, TNXB, TOGARAM2, TPH2, TPT1, TRIM58, TRIM72, TSPOAP1, TTYH2, TXN, TXNIP, UBA52, UBE2Q2P1, UQCRH, WDPCP, WDR38, WDR97, WTIP, YBX1, ZC3H10, ZNF233, ZNF418, ZNF561

Down-regulated or lower (250):
AARS1, ABCF2, ACTN4, ADAMTS1, ADNP2, ADPRS, AEN, AFG3L2, AKIRIN1, ALDH1B1, AMD1, AMOT, ANLN, AP3D1, ARF6, ARHGAP11A, ARHGEF18, ASNSD1, ASPM, ATF4, BRAT1, BRI3BP, BUB1B, C19orf48P, CA2,
CAD, CASP3, CBX6, CCNA2, CCNB1, CCND2, CCNT1, CDC6, CDC7, CDCA4, CEBPZ, CENPF, CHAF1A, CHD1, CHST3, CKAP5, CKS2, CLUH, COG4, COL4A2, CRCP, CREBZF, CRK, CRKL, CSTF2T,
CTNNB1, DCTN1, DDX20, DDX23, DDX24, DDX3X, DENR, DGCR2, DHCR24, DHX16, DHX30, DNAJC9, DTL, DYNC1H1, DYRK1A, DYRK2, EMC1, ENO1, ETAA1, EXO1, EXOSC6, F11R, FAM53C, FASN, FBN2,
FBXO21, FEN1, FIGNL1, FLNA, FLNB, FOXC1, FRAT2, FXR2, GATC, GEMIN4, GMNN, GOLPH3, GRPEL2, GRWD1, GTF2H3, GTF3C1, GTPBP2, GUCD1, HAUS5, HEY1, HMGCR, HOXA10, HPS6, HSP90AB1, HSPA1A,
HSPA1B, ICMT, ID4, IFIT5, IGFBP5, IMP3, INSIG1, IPO4, IRF2BP2, IRS4, ITGA6, JUN, KBTBD6, KDM4A, KHNYN, KIF2C, KIF5B, KLF9, KLHL15, KLHL23, LAMA1, LAMC1, LEMD3, LIN28B, LMNB1,
LMNB2, LRATD2, LRRC47, LSM11, LTBP1, MAPK14, MARS1, MCL1, MCM10, MCM3, MCM5, MCMBP, MEPCE, MID1IP1, MINPP1, MOGS, MRPL49, MRPS16, MRPS30, MRTO4, MSH6, MTF2, MTR, MYBBP1A, MYH9,
NDC80, NECAP1, NFE2L1, NMD3, NOC2L, NOC3L, NOL11, NRIP1, NUMA1, OGT, ORMDL3, PAGR1, PCDH7, PDCD11, PFAS, PGAM5, PHAX, PMAIP1, PNRC2, POLG, PPP1R12A, PPP1R15B, PPP1R8, PRC1, PREB,
PRKCSH, PRKDC, PTGFRN, PYCR2, RAB35, RAB9A, RACGAP1, RAD1, RANGAP1, RBM12, RBM39, RETREG3, RHOB, RIF1, RNF40, RNH1, RP6-24A23.6, RPL7L1, RRBP1, RRM2, RRP1, RRP12, RTL6, SART3, SESN1,
SESN2, SINHCAF, SLBP, SLC1A5, SLC2A1, SLC39A1, SLC39A14, SLK, SNRNP200, SOX4, SP3, SPC24, SPTBN1, SQLE, SRXN1, SUN2, TAF7, TAOK2, TFAM, TFRC, TLN1, TOMM70, TPR, TRIM27, TSC22D3,
TSPYL1, TTLL12, TUBB4B, TXLNA, TXLNG, TYSND1, UBA1, UHRF1, UMPS, UPF1, VCP, VHL, WDCP, WDR3, WDR43, WDR82, XYLT2, ZBTB10, ZNF146, ZNF227, ZNF24, ZNF282, ZNF45, ZNF711, ZNF829

Study: GSE156152
